# Complementary Information Detected Punch-P GSE73565 1

Organism: Homo sapiens
Source: Enrichr library RNAseq Automatic GEO Signatures Human
Set type: genes differentially expressed between conditions of a GEO RNA-seq study

Up-regulated or higher (250):
MT-ND4L, PDCD2, SH3BGRL3, AC004453.8, MARVELD1, APRT, TSPAN9, RPL13P2, CBX8, ZNF580, ZNF668, PEX6, RPL27A, TPRN, KRT7, ZNG1C, CDT1, LSM2, MNT, RPLP1, MT-CO2, TSC22D4, MRPL55, ID1, OAF,
CHAF1A, GRINA, RP11-846F4.6, CINP, JUND, TNFAIP2, RPL29, BID, PLCXD1, SRSF2, GPX1, ZFHX3, CPLX1, ST6GALNAC4, RP11-16L9.1, E2F1, PPDPF, ZNF611, CPTP, AGPAT2, DNAJC17, RAB7A, IMPA2, SART1, FIBCD1,
RPL35P1, ZMYND19, FAM222A, SERTAD2, THAP7, NPM1P39, MTCO1P40, CTXN1, CTDSP1, PTMA, ELOF1, RMI2, FTH1P11, IER2, C9orf85, IRF2BP2, SYNGR2, RP11-324J13.1, UNG, PGP, NOC2L, PTMS, RHOB, OAZ1, GAL,
FAM174C, KCNN4, SERF2, YBX1P1, FAM86EP, COA3, RHOV, STK32C, DUSP2, KRT18, CD6, HS6ST1, ECSIT, TMEM129, ELK1, METRN, GAPDHP73, MEX3D, FSTL3, VASN, ARHGDIA, FRMD8, HSPB8, TMED9, SMOX,
EIF5A, IPO4, UNC93B1, AL928654.7, ZCCHC3, H2BC21, AKT1S1, TM2D3, MTND4P35, C19orf48P, PAQR4, H2BC5, FANCE, CNOT9, MTCO1P2, SNRPA, SLC66A2, DTL, MRPS18B, SDF4, RPL18A, RASIP1, EBNA1BP2, C11orf24, FKRP,
FOXL2, BARX1, CCDC85B, SDHAF1, PER1, TSC22D1, MT-CO3, IGFBP6, PHLDA3, KANK2, PRR13P5, TIGD5, RPL4P3, RPS19BP1, SLBP, JUNB, MTND5P10, MTATP6P1, MTRNR2L12, AC022210.2, ZFPM1, NR1D1, RPP25, CAVIN3, WDR76,
CDKN2A, RAD9A, CMBL, EEF1A1P12, STX10, ZNF367, MTND4P13, TSPAN15, RHOG, PTGES, SELENOH, DBP, PPIAP13, FTH1P12, NICOL1, METTL26, PSMF1, HPDL, MANEAL, RNF135, ATP6V0C, PDXP, FCSK, AEN, TOR4A,
KMT5C, ARMC7, SLC66A1, MTCO1P53, PKP3, ATP5F1D, SOX13, KRT19, GPRC5A, MYC, CTD-2192J16.15, MT-CYB, YDJC, LYST, B3GAT3, DHRS4, NDUFC1, PARP16, CASD1, RPL36, RFX1, HSPB1, MTHFR, SCARB1, TCFL5,
AC007969.5, MAPKAPK3, C11orf68, WDR18, AC009245.3, PDAP1, POLR2J, H2AC6, FOXP4, RPS19, SCAND1, MGAT4B, FBXL20, ARHGAP27, CCNE2, RPL27AP5, NCBP2AS2, MTCO2P12, FTH1, ORAI3, NRM, PWWP2B, EIF4EBP1, FAAP20, HMGA1,
KXD1, ZNF687, TRMT2A, MT-ND4, C1orf122, MTCO3P12, SLC39A1, ECE2, RSAD1, CSRNP1, TOR3A, SDC1, MAP2K3, COMMD5, GADD45A, MARCKSL1, ZNF771, DCTPP1, MT-CO1, CH17-12M21.1, ZCCHC24, SIX2, FAM111B, ID3, RPL13

Down-regulated or lower (250):
AC090498.1, ADGRE5, AGFG1, AGO4, AHCTF1, ANKRD19P, ANKRD50, ANLN, AP000769.1, ARHGAP11A, ARHGAP11B, ARHGAP19, ARHGEF39, ARL6IP1, ASPM, ATL2, ATP2B1, AURKA, AURKB, BLTP1, BORA, BRD8, BRD9, BUB1, BUB1B,
C5orf34, CALM2, CARMIL1, CCDC14, CCNA2, CCNB1, CCNF, CDC25C, CDC42BPA, CDCA2, CDCA3, CDCA5, CDCA8, CENPA, CENPE, CENPF, CENPI, CEP152, CEP350, CEP55, CHD4, CIP2A, CIT, CKAP2, CKAP2L,
CKAP5, CKS2, CLDN12, CLIP1, CLK1, CNOT1, CNTRL, CNTROB, COL12A1, COL25A1, CPS1, DBF4B, DCAF7, DEPDC1, DEPDC1B, DIAPH1, DLGAP5, DOCK1, ECT2, EEIG2, EFR3A, EIF3A, ERBIN, ERCC5, ESPL1,
EXPH5, FAABTP, FANCD2, FAT1, FBN2, FHL1, FMNL2, FNBP4, FXR1, FZR1, GAS2L3, GEMIN2, GEN1, GOLGA8A, GOLGA8B, GPR161, GPSM2, GREB1L, GTSE1, HECTD1, HEG1, HERC1, HJURP, HMBOX1, HMGB2,
HSPA8, HUWE1, IGSF3, INCENP, ING3, ITPR1, KBTBD2, KIAA1328, KIF11, KIF14, KIF15, KIF18A, KIF18B, KIF20A, KIF22, KIF23, KIF2C, KIF4A, KIFC1, KNL1, KPNA2, LAMA5, LAMB1, LBR, LIFR,
LPP, LRBA, LSM8, MAN2A1, MAT2A, MDM4, MELK, MID1, MKI67, MPHOSPH9, MRTFB, MTCL2, MUC16, NAV2, NBEAL1, NBPF12, NCAPD2, NCAPG, NCAPH, NCOA3, NCR3LG1, NDE1, NEK2, NEURL1B, NFAT5,
NIPBL, NNT, NOTCH2, NPIPB4, NTN4, NUF2, NUMA1, NUP210, NUP98, NUSAP1, OBSCN, OGA, OGT, OSBPL3, OXSR1, PCNX1, PDE3B, PEDS1-UBE2V1, PFKFB2, PIF1, PKN2, PLK1, PLK4, POLQ, PPIL3,
PRC1, PSD3, PSRC1, RAB12, RAC1P2, RACGAP1, RAD51AP1, RAPGEF6, RBM5, RCCD1, RGPD6, RGS3, RHNO1, RP11-1212A22.1, RP11-574F21.3, RP11-691N7.6, SACK1D, SEMA3C, SETX, SGO1, SHCBP1, SKIC3, SLC35G2, SLC5A3, SLC7A6,
SLC9A6, SMC1A, SMG1, SMG1P1, SMN2, SPAG5, SS18, STAMBPL1, STARD8, STIL, STT3A, SVIL, TACC3, TANC2, TEAD1, TEKTIP1, TIPE1, TMEM181, TMEM63A, TNPO2, TOP2A, TPX2, TRIM69, TROAP, TTC9C,
TTF2, TTK, TUBA1C, TUBB, TUBB4B, TXNRD1, UACA, UBE2C, UBR2, UBR5, USP34, UTRN, VANGL1, VCL, VPS13B, VPS13C, VPS13D, VPS36, WASHC2A, WDFY3, WDR35, WSB1, XPR1, ZMYM1, ZNF106

Study: GSE73565
